Organism: Homo sapiens
Source: BioGRID ORCS
Library: GECKO v2 (CRISPRn, knockout, Cas9)
Format: Pool, positive selection
Genes scored: 20645
Analysis: Log2 Fold Change (L2FC)
Hit criterion: Score.2 (p-Value) < 0.01
Study: Ramaker RC (2021), PMID 34049503

Hits (330):
C9orf85, MIR4734, TDRP, COX5B, OGDH, MPHOSPH8, MIR4651, ZNF575, MIR8086, BOP1, TPM2, TGFBR3, SETD2, RPH3AL, GNA14, MIR1267, CSMD3, TMED2, MIR718, PLPPR1, MIR320D2, PCNA, MRPS34, MIR6877, SLC35E1,
HSD17B6, SPIRE1, LTK, ZGPAT, MIR3925, MIR4632, RRM1, C6orf132, DHX15, SERF2, GSDMD, MIR675, AP3B1, MIR1299, MIR4523, VPS25, GSTA4, OR12D3, MIR602, COL3A1, MIR6780A, DNAAF5, PINLYP, MIR638, FAHD2A,
MIR708, FGF5, FBLN2, MIR3170, MIR4663, MIR4297, ARMH1, RUSF1, CASP2, PTCHD4, MIR6816, HES1, SHC3, ELMOD2, ZNRF1, MIR4694, CCNA2, EDRF1, C10orf95, OSGEP, MIR3941, DIPK1C, HEXIM1, CCDC142, DSTYK,
PTGIS, MAX, NDST3, USHBP1, WDR1, PROK2, GYPC, MIR3935, TANC2, XRCC6, RPL13, MIR3621, HIGD2A, EFCAB11, NEURL4, DPM2, MIR761, TIGD3, SCN1A, MIR3173, MIR8072, POMT1, COL4A2, PNCK, AREL1,
MIR6892, MIR5690, SETD7, SERPINB12, KLHL21, ADGRV1, NANOS1, DOLK, COL8A1, CYYR1, MIR542, PPP1CB, TIGD2, GYS2, GTF2H4, MIR8077, HOXA1, MIR147B, CER1, OR4C46, KCNC2, MIR155, KRTAP5-3, NT5C, NR1H3,
MIR1271, ACOX3, TIGD1, RPL8, VPS37A, GIPR, MIR5684, MIR6125, TSLIG3C, TBC1D24, MIR1292, MIR6824, MIR3610, H4C3, WDR26, CHRDL1, MIR4448, SLC35B2, COQ8A, NTF3, KIAA0232, KBTBD6, MTG1, KCTD18, KLHL41,
MIR4261, SCO2, CCL11, CYP21A2, LOXL3, CXCL5, MIR4802, RNF146, NDUFA10, ANKRD11-AS2, KIF11, NR2C2, DCAF4L1, PECAM1, ARHGEF6, TIMM13, TRIM10, MAP4K5, MYBL1, FST, LSMEM2, MFSD2B, AKNAD1, TXK, MCF2L,
ZNF586, NHLH1, SUN5, ING3, KIR2DL3, VAMP3, RGS5, MIR222, MIR548E, NT5M, DENND5B, MRPL48, NDUFAF2, MIR298, PRSS2, MIR7153, MIR6078, MIR4657, NAT2, MIR877, KLHL29, CCNP, RCE1, MIR4309, SWSAP1,
LTBP3, MIR6837, MIR603, ATL1, MIR4641, NELFCD, MIR548H1, SHCBP1L, MIR215, OR14C36, TMEM150C, ATXN7L3, GM2A, TRAPPC3L, ANGPTL1, ACP4, GRIA3, SCGB2A1, APBB1IP, MAP4K2, TMED5, PSMB11, RSRP1, LINC01600, DNHD1,
MIR497, LPCAT3, MT1X, MIR188, RB1CC1, LONRF2, MIR577, HACE1, RHOB, LGALS1, SLITRK2, CPEB1, MRPS16, AKR1B10, ARHGEF7, MAPK8IP1, CSPG5, ZKSCAN1, CNFN, TRIQK, MIR5187, MIR339, CATSPERG, RGS18, EPOP,
MTREX, NDNF, MIR548AL, METTL22, ARHGEF38, GSTM1, VSTM2B, FANCE, PIGV, CLDN22, CIMIP5, AOC3, ALCAM, MYH10, ASNSD1, DDX18, MIR320B2, MIR623, KLK7, MIR3132, MIR6726, CACNG7, BUB3, RHOU, HADH,
MIR6771, FAM229B, KRT71, INHBE, MIR4672, PCMT1, UBALD2, MIR3178, GNS, MIR7702, TCF7L2, RRP8, ZMYND11, LHFPL5, EGF, SERPINA6, MIR6730, 100422970, MRPS21, SYT12, AARSD1, MIR4451, ANKRD20A3P, DNAJC15, FPGS,
FAAH2, NMRK2, CSH2, MIR483, CAPN11, ACLY, FOSL2, FBXL20, MIR4710, MIX23, ZNF425, AHCTF1, B4GALT3, HLA-F, NT5C2, MIR935, MIR4769, SLC25A16, MIR4675, LOX, ANKRD18A, MIR3141, MIR6743, MIR655, MYBPC2,
MIR593, SPP1, MIR4764, GBX2, JPH2

Screen: Increased drug resistance in BxPC-3, Gemcitabine 25.0 nM
KO of the hit gene results in increased resistance to gemcitabine in a BxPC-3 cell background
Cells: BxPC-3 (Pancreatic Adenocarcinoma Cell Line)
Setup: Drug Exposure, 14 Days, Gemcitabine 25.0 nM
Phenotype: response to chemicals
